Set: BRD-K02708799_GSK-1059615_BT20_3_h_0.37_um
Species: Homo sapiens
Database: Harmonizome dataset LINCS L1000 CMAP Signatures of Differentially Expressed Genes for Small Molecules
Set type: small molecule perturbation
Association: gene-small molecule associations by differential expression of gene following small molecule perturbation
Measurement: gene expression by L1000 assay

Increased expression (20):
- MGP (matrix Gla protein)
- SERPINA1 (serpin family A member 1)
- VAV3 (vav guanine nucleotide exchange factor 3)
- TIMP3 (TIMP metallopeptidase inhibitor 3)
- A2M (alpha-2-macroglobulin)
- UBXN4 (UBX domain protein 4)
- GLUL (glutamate-ammonia ligase)
- SESN1 (sestrin 1)
- SORBS1 (sorbin and SH3 domain containing 1)
- 1060P11.3
- CCL20 (C-C motif chemokine ligand 20)
- LEF1 (lymphoid enhancer binding factor 1)
- CP (ceruloplasmin)
- ST6GAL1 (ST6 beta-galactoside alpha-2,6-sialyltransferase 1)
- MMP7 (matrix metallopeptidase 7)
- SPTBN1 (spectrin beta, non-erythrocytic 1)
- KRT23 (keratin 23)
- SORL1 (sortilin related receptor 1)
- WIF1 (Wnt inhibitory factor 1)
- LGALS3 (galectin 3)

Decreased expression (12):
KRT81, MAFF, S100A2, CALML5, SLPI, CSTA, S100A7, FABP5, ANPEP, FOSL1, SCG2, CDC20
